# MPPE1

Organism: Homo sapiens
Source: Harmonizome dataset CM4AI KOLF21J CRISPRi Gene Perturbation Atlas
Set type: gene perturbation
Association: gene-gene perturbation associations by differential expression of gene A following perturbation of gene B
Measurement: gene expression by RNA-seq

metallophosphoesterase 1.  (NCBI Entrez Gene Database, 65258)

Increased expression (246):
NR1H4, ADTRP, SH2D6, GJA10, CCL5, GJB2, SLC22A13, LILRB4, ESRRB, LBP, ASPA, TBX15, PNMA5, AKR1C2, SLC6A1, FAM180A, SACK1A, ROBO4, BTN1A1, SPINK4, NCMAP, TXNDC8, TNFRSF6B, NXPH3, GYPB,
LYNX1, TAS2R19, PRDM16, MYO16, LGALS2, AIPL1, PRDM1, ARSH, DDX53, WNK4, LOXL4, MMP20, TREML2, NPIPA3, ARSF, SLC39A5, RFPL2, GMFG, RGPD4, RGPD3, SMIM5, UMODL1, APOBR, F2, MROH2A,
SPATA31H1, PNLIPRP2, MGAM, TRPC7, DUSP9, ABCC11, PROX2, ADRB1, ASB4, MYPN, OSTN, ROPN1L, OTOS, CES4A, PRR20G, ZNF475, PRRT1B, C17orf113, ZNF593OS, CTXND1, TMEM238L, CLEC20A, CFAP141, ODAD1, MS4A3,
ACE2, PRB4, NKX2-2, RLBP1, SPDYE6, ZNF98, SLC22A14, ARL14EPL, NTRK2, COL20A1, LILRA6, CCDC13, TRIM60, CCR6, OR10AG1, TIMD4, C6, SAA1, UTS2, S100B, ADAR, TFEC, MSX1, DSG1, ALB,
TRIM55, EBF3, ITGBL1, FNDC1, SULF1, GFI1B, MYF5, NT5DC4, CSF2RB, SIGLEC15, CDH17, SDR42E2, COL11A2, PRTN3, DES, GPR62, GPR61, LYZ, MORC1, ITGB7, MESP1, CLRN1, CPSF4L, KLF9, RNASE11,
GOLGA6B, DRD5, FAM177B, RANBP3L, C11orf91, MAMDC4, EPGN, DNAH10, KLK15, P2RX6, TESPA1, PPP1R14D, SHISA8, HSD17B13, SMYD1, SPRN, MRLN, PTCRA, SLCO1C1, ESPNL, ALDH3B1, PCDHAC1, ADCY4, ARHGAP40, DUOX2,
SPNS3, WNT10A, SPDYE2B, MMP12, ERVV-2, RERGL, MC5R, CLEC4A, CSDC2, ALOX5AP, NKX6-1, AQP10, IBSP, CYP2C19, OR56B1, TOPAZ1, ROS1, DISP2, TPH1, TSSK6, BMP4, ZBTB8B, PPP6R1, PSD3, HORMAD2,
MARCHF9, ADGRA2, NEMF, PACS2, MYL12B, NECTIN2, PPP1R13B, SCAMP5, CCR10, EHD4, ANKS6, KANSL3, PFKL, SERTM1, ABLIM3, SPX, PTPRA, ZCCHC10, ARRDC2, ZNF317, SVEP1, MANSC4, DCAF12L2, ZSCAN22, SGMS2,
LRRC32, ABCA13, TDRD10, TMEM272, SPON2, CGRRF1, PRR4, ZNF577, NBPF8, WNT4, SMIM17, RBPJ, BGN, IL18, MLPH, CSTF2, ATG2B, PTPN2, CEP68, ETV5, FBLN7, PSD, FGF2, NSA2, PHLDA1,
VTI1A, TIMM8A, RGS10, GTPBP4, STAC2, SLC12A4, KIRREL1, NDFIP1, CLMN, BCAS4, SLC30A1, ITGA3, KALRN, MCOLN1, FBXO25, HDAC1, KBTBD6, CFAP57, HACL2, DYRK1A, THSD4

Decreased expression (146):
ADH6, APOL6, MST1, LMO1, PKP1, WNT3A, ADRB2, C17orf107, SPINK6, ENPP3, PRB3, ACOX2, TUBB1, ADH1A, NPIPA7, ELL3, KRTAP13-4, PON1, GPRASP1, SYCE3, C8orf74, LCN12, FSCN3, CA9, ASMT,
SPMIP11, SULT2B1, CNTD1, CXCL13, ZGLP1, AMH, PLAC8, ELFN1, ADGRD1, SMIM41, PLAAT4, PSMB2, LOC114841035, GJC3, SIM1, FIMP1, TMEM179, HCRT, NRN1L, TMEM192, ACSL5, OAZ3, GLIPR1L2, CLEC4G, IQUB,
RB1CC1, TOR1AIP1, KIAA0513, FBXO43, MMADHC, SH3RF2, ANKRD13C, DNAJC18, VPS37D, RPL36AL, NAIF1, SPATA45, HMCES, PSMB6, PARK7, GCC2, MORN3, ZNF451, FABP3, PGK1, FAM89A, CRACDL, PGAM2, SPDYA, ANXA2,
TRIP12, SSNA1, MRPS22, TRIP6, TRIM26, GOPC, TRPC6, CIAO2A, NPIPB2, RNASE4, MCFD2, HILPDA, HNRNPK, ZBBX, GPR171, UBA3, RNF40, UQCRB, IKZF3, PHOSPHO2-KLHL23, HESX1, NVL, PPP1R21, DHX57, MYOCD,
TRIM32, CCDC68, TAS2R30, C1QTNF4, CITED4, FAH, WDR89, MVD, RPL36, RPL28, ANKRD7, AATF, DACT1, LGALSL, CRYGD, COIL, CISD1, TUBB2A, WDR5, RPS13, RHOQ, SLCO1A2, GBA2, ZBED8, TPT1,
PPP1R3E, RUMY2, COL16A1, POU5F2, ELOVL2, EXOC7, DCTPP1, DPY30, RPS10, ODR4, STAMBP, TMEM161A, HIPK1, KLHL32, PIK3CD, RPS17, PARP9, RTRAF, LCP1, EI24, CC2D2A
